Organism: Mus musculus
Source: LncRNA2Target, expression changes after lncRNA knockdown or overexpression

Genes that go up (51):
Neu2 Rtl5 Cfhr4 Sbsn Platr22 Tbx18 Amy1 Ltb4r1 Il1rn 9530076L18 Ocstamp Pde1a Fli1 Nts Pierce1 Nr1i3 Mab21l3 Cbx8 A730015C16Rik Zfp469 Krt15 Klra15 Serpina3g Mafb Egr3
Edil3 Plau P2ry6 Mlana Apbb1ip Lmcd1 BC034090 Robo3 Nrp1 6230424C14Rik Gm8579 Strip2 Fscn3 Adrb2 Ces2e D3Ertd751e Entpd5 Lama2 Itga1 Ngf Nkx2-9 Pdrg1 Adamts7 Snora69 Elac1
Wdr35

Genes that go down (10):
Clcn7, Dcaf15, H2-Q10, H2ax, Ipo9, Kars1, Kmt5a, Pxmp4, Racgap1, Thap4

Experiment: linc1410 experiment 98
